Fostamatinib (disodium hexahydrate)_LOX-IMVI
Homo sapiens, Harmonizome dataset Tahoe Therapeutics Tahoe 100M Perturbation Atlas

Fostamatinib (disodium hexahydrate) perturbation in LOX-IMVI cell line (Tahoe Therapeutics)

Set type: drug perturbation
Association: gene-drug perturbation associations by differential expression of gene following drug perturbation
Measurement: gene expression by RNA-seq

Increased expression (100):
ASPH, HSP90AA1, RPS12, MT2A, NPM1, GBE1, BNIP3, EFNA5, RPS2, NALF1, H1-4, RPL4, TEAD1, STAT1, EEF1A1, PRELID2, SPRED1, PLOD2, TPM3, MYH9, BDNF, NCKAP1, IMMP2L, MCTP1, RPL37A,
PLAUR, NLGN1, VCL, RPL6, ZNF292, WDR26, HSPA8, PGK1, PRKD1, RPL3, SMYD3, WWOX, HNRNPA2B1, RPS7, PAPOLA, ANKRD12, ENO1, PRKCE, TMTC2, RPL9, SMAP1, BIRC2, ARL15, NEK7, LUC7L3,
PNISR, RAD51B, RPS17, RABGEF1, TOP2A, CORO1C, ACTR3, EIF3A, ANKRD36, PHC2, BNIP3L, KHDRBS3, EIF4A3, CRIM1, TAF15, RPL17-C18orf32, LINGO2, NTNG2, RPL27, RFC3, BCLAF1, BCAR3, CLTC, H1-2, MARCHF4,
RRM2, FLNB, SPATS2, ACSL3, DAPK3, FHIT, SIPA1L1, NAV1, PCLO, SLC2A13, CAPN2, RBFOX2, PLEKHA2, RPS3A, TRA2A, TM9SF2, CTNND1, PABPN1, TMEM39A, NFE2L1, FLRT2, BCAP31, MALT1, CHSY1, GALNT1

Decreased expression (100):
- VIM (vimentin)
- GAPDH (glyceraldehyde-3-phosphate dehydrogenase)
- MMP12 (matrix metallopeptidase 12)
- PABPC1 (poly(A) binding protein cytoplasmic 1)
- LSAMP (limbic system associated membrane protein)
- TMSB10 (thymosin beta 10)
- EGR1 (early growth response 1)
- AKAP12 (A-kinase anchoring protein 12)
- ABL2 (ABL proto-oncogene 2, non-receptor tyrosine kinase)
- PLEKHA5 (pleckstrin homology domain containing A5)
- CALM1 (calmodulin 1)
- DST (dystonin)
- FN1 (fibronectin 1)
- ADAMTS6 (ADAM metallopeptidase with thrombospondin type 1 motif 6)
- HSP90B1 (heat shock protein 90 beta family member 1)
- ERRFI1 (ERBB receptor feedback inhibitor 1)
- LDHA (lactate dehydrogenase A)
- CD109 (CD109 molecule)
- LOC112694756 (uncharaterized LOC112694756)
- JMJD1C (jumonji domain containing 1C)
- EPB41L2 (erythrocyte membrane protein band 4.1 like 2)
- PHACTR1 (phosphatase and actin regulator 1)
- PRKG1 (protein kinase cGMP-dependent 1)
- YBX3 (Y-box binding protein 3)
- CXCL8 (C-X-C motif chemokine ligand 8)
- MAP3K20 (mitogen-activated protein kinase kinase kinase 20)
- HDAC9 (histone deacetylase 9)
- BTG1 (BTG anti-proliferation factor 1)
- SERPINE1 (serpin family E member 1)
- TRIO (trio Rho guanine nucleotide exchange factor)
- EXT1 (exostosin glycosyltransferase 1)
- EEF2 (eukaryotic translation elongation factor 2)
- NF1 (neurofibromin 1)
- JUN (Jun proto-oncogene, AP-1 transcription factor subunit)
- RUNX1 (RUNX family transcription factor 1)
- PTCHD4 (patched domain containing 4)
- SMURF2 (SMAD specific E3 ubiquitin protein ligase 2)
- CTSB (cathepsin B)
- ERBIN (erbb2 interacting protein)
- MYO10 (myosin X)
- HMGA1 (high mobility group AT-hook 1)
- VDAC1 (voltage dependent anion channel 1)
- LMAN1 (lectin, mannose binding 1)
- HAS2 (hyaluronan synthase 2)
- TXNIP (thioredoxin interacting protein)
- BPTF (bromodomain PHD finger transcription factor)
- UBR5 (ubiquitin protein ligase E3 component n-recognin 5)
- TXNRD1 (thioredoxin reductase 1)
- MAP4K4 (mitogen-activated protein kinase kinase kinase kinase 4)
- SLC8A1 (solute carrier family 8 member A1)
- PARD3 (par-3 family cell polarity regulator)
- EIF1 (eukaryotic translation initiation factor 1)
- KYNU (kynureninase)
- SPAG9 (sperm associated antigen 9)
- MACF1 (microtubule actin crosslinking factor 1)
- RPS6 (ribosomal protein S6)
- ADAMTS1 (ADAM metallopeptidase with thrombospondin type 1 motif 1)
- MAP4 (microtubule associated protein 4)
- SLC38A2 (solute carrier family 38 member 2)
- LIMA1 (LIM domain and actin binding 1)
- CD44 (CD44 molecule (IN blood group))
- RPL35A (ribosomal protein L35a)
- NTM (neurotrimin)
- PTPRG (protein tyrosine phosphatase receptor type G)
- FOXP1 (forkhead box P1)
- REV3L (REV3 like, DNA directed polymerase zeta catalytic subunit)
- SBF2 (SET binding factor 2)
- AKT3 (AKT serine/threonine kinase 3)
- ASH1L (ASH1 like histone lysine methyltransferase)
- P4HA1 (prolyl 4-hydroxylase subunit alpha 1)
- PTK2 (protein tyrosine kinase 2)
- ADAM9 (ADAM metallopeptidase domain 9)
- PKM (pyruvate kinase M1/2)
- RAI14 (retinoic acid induced 14)
- ZFAND3 (zinc finger AN1-type containing 3)
- C2CD2 (C2 calcium dependent domain containing 2)
- HSPA5 (heat shock protein family A (Hsp70) member 5)
- RAB3GAP1 (RAB3 GTPase activating protein catalytic subunit 1)
- TPM4 (tropomyosin 4)
- LIMS1 (LIM zinc finger domain containing 1)
- NDRG1 (N-myc downstream regulated 1)
- TBL1XR1 (TBL1X/Y related 1)
- ENO2 (enolase 2)
- CNOT2 (CCR4-NOT transcription complex subunit 2)
- HSP90AB1 (heat shock protein 90 alpha family class B member 1)
- SAMD3 (sterile alpha motif domain containing 3)
- RAB7A (RAB7A, member RAS oncogene family)
- USP34 (ubiquitin specific peptidase 34)
- PACS1 (phosphofurin acidic cluster sorting protein 1)
- RBPJ (recombination signal binding protein for immunoglobulin kappa J region)
- PBX3 (PBX homeobox 3)
- IGF2BP2 (insulin like growth factor 2 mRNA binding protein 2)
- WDR45B (WD repeat domain 45B)
- LOC102724023 (glutamine amidotransferase class 1 domain containing 3B)
- TAOK1 (TAO kinase 1)
- RCAN1 (regulator of calcineurin 1)
- ANXA2 (annexin A2)
- KPNB1 (karyopherin subunit beta 1)
- MAML2 (mastermind like transcriptional coactivator 2)
- APP (amyloid beta precursor protein)
